# CPC002 HCC515 24H-jte 013-10.0

Organism: Homo sapiens
Source: Enrichr library LINCS L1000 Chem Pert
Set type: genes differentially expressed after treatment with a drug or compound
Resource: https://clue.io/

Up-regulated or higher (32):
- ABCG4 (ATP binding cassette subfamily G member 4)
- ACTG1 (actin gamma 1)
- AFF1 (ALF transcription elongation factor 1)
- ALPG (alkaline phosphatase, germ cell)
- AMDHD2 (amidohydrolase domain containing 2)
- ANK2 (ankyrin 2)
- AQP8 (aquaporin 8)
- ARIH1 (ariadne RBR E3 ubiquitin protein ligase 1)
- ASPH (aspartate beta-hydroxylase)
- BCL7A (BAF chromatin remodeling complex subunit BCL7A)
- BNC2 (basonuclin zinc finger protein 2)
- CCHCR1 (coiled-coil alpha-helical rod protein 1)
- CLDN7 (claudin 7)
- CYP1A2 (cytochrome P450 family 1 subfamily A member 2)
- DDX60 (DExD/H-box helicase 60)
- DEPDC5 (DEP domain containing 5, GATOR1 subcomplex subunit)
- DICER1 (dicer 1, ribonuclease III)
- DKK3 (dickkopf Wnt signaling pathway inhibitor 3)
- ERAP1 (endoplasmic reticulum aminopeptidase 1)
- FBXO9 (F-box protein 9)
- FERMT2 (FERM domain containing kindlin 2)
- FN1 (fibronectin 1)
- GBE1 (1,4-alpha-glucan branching enzyme 1)
- GNRHR (gonadotropin releasing hormone receptor)
- GZMK (granzyme K)
- HAT1 (histone acetyltransferase 1)
- HEMK1 (HemK methyltransferase 1, mitochondrial release factors N(5)-glutamine)
- IVNS1ABP (influenza virus NS1A binding protein)
- MISP (mitotic spindle positioning)
- NTRK2 (neurotrophic receptor tyrosine kinase 2)
- PKP3 (plakophilin 3)
- ZNF862 (zinc finger protein 862)

Down-regulated or lower (58):
- ABHD6 (abhydrolase domain containing 6, acylglycerol lipase)
- ADARB1 (adenosine deaminase RNA specific B1)
- AKR1C3 (aldo-keto reductase family 1 member C3)
- AP2S1 (adaptor related protein complex 2 subunit sigma 1)
- APOOL (apolipoprotein O like)
- ASPN (asporin)
- AVEN (apoptosis and caspase activation inhibitor)
- BIRC3 (baculoviral IAP repeat containing 3)
- BRD3OS (BRD3 opposite strand)
- CAPN10 (calpain 10)
- CBFA2T2 (CBFA2/RUNX1 partner transcriptional co-repressor 2)
- CD4 (CD4 molecule)
- CDC14A (cell division cycle 14A)
- CLEC11A (C-type lectin domain containing 11A)
- CSGALNACT2 (chondroitin sulfate N-acetylgalactosaminyltransferase 2)
- CYP2A7P1 (cytochrome P450 family 2 subfamily A member 7 pseudogene 1)
- DNAJC6 (DnaJ heat shock protein family (Hsp40) member C6)
- DPT (dermatopontin)
- EPS8 (EGFR pathway substrate 8, signaling adaptor)
- GAPDH (glyceraldehyde-3-phosphate dehydrogenase)
- GCLC (glutamate-cysteine ligase catalytic subunit)
- HFE (homeostatic iron regulator)
- IGFBP1 (insulin like growth factor binding protein 1)
- ITGA2 (integrin subunit alpha 2)
- ITGB3 (integrin subunit beta 3)
- KRT5 (keratin 5)
- L1CAM (L1 cell adhesion molecule)
- LARP1 (La ribonucleoprotein 1, translational regulator)
- NCK2 (NCK adaptor protein 2)
- NPBWR2 (neuropeptides B and W receptor 2)
- NR2E3 (nuclear receptor subfamily 2 group E member 3)
- NRG1 (neuregulin 1)
- OR10J1 (olfactory receptor family 10 subfamily J member 1)
- PDE4DIP (phosphodiesterase 4D interacting protein)
- PGAM1 (phosphoglycerate mutase 1)
- PLP2 (proteolipid protein 2)
- PMP22 (peripheral myelin protein 22)
- PMPCA (peptidase, mitochondrial processing subunit alpha)
- PNLIPRP2 (pancreatic lipase related protein 2 (gene/pseudogene))
- PPFIBP2 (PPFIB scaffold protein 2)
- PPIA (peptidylprolyl isomerase A)
- PUM2 (pumilio RNA binding family member 2)
- RAP1GAP (RAP1 GTPase activating protein)
- RARB (retinoic acid receptor beta)
- RNASEH1 (ribonuclease H1)
- RPA2 (replication protein A2)
- ST3GAL6 (ST3 beta-galactoside alpha-2,3-sialyltransferase 6)
- STUM (stum, mechanosensory transduction mediator homolog)
- STX16 (syntaxin 16)
- TANC2 (tetratricopeptide repeat, ankyrin repeat and coiled-coil containing 2)
- TBC1D1 (TBC1 domain family member 1)
- TCF12 (transcription factor 12)
- TCF21 (transcription factor 21)
- TOX4 (TOX high mobility group box family member 4)
- TP53BP1 (tumor protein p53 binding protein 1)
- ULBP1 (UL16 binding protein 1)
- ZKSCAN4 (zinc finger with KRAB and SCAN domains 4)
- ZNF451 (zinc finger protein 451)
